# AC-36-TL21_0.01uM

Organism: Homo sapiens
Source: Harmonizome dataset NIBR DRUG-seq U2OS MoA Box Gene Expression Profiles
Set type: drug perturbation
Association: gene-drug perturbation associations by differential expression of gene following drug perturbation
Measurement: gene expression by RNA-seq

Dose=0.01uM, 7-Ethyl-10-hydroxycamptothecin, DNA Topoisomerase I Inhibitors;Apoptosis Inducers targeting TOP1 (Novartis, 104842)

Increased expression (4):
- FHL2 (four and a half LIM domains 2)
- VAPA (VAMP associated protein A)
- CDPF1 (cysteine rich DPF motif domain containing 1)
- FDXR (ferredoxin reductase)

Decreased expression (8):
- DHRS2 (dehydrogenase/reductase 2)
- MCM7 (minichromosome maintenance complex component 7)
- SERPINH1 (serpin family H member 1)
- MCM6 (minichromosome maintenance complex component 6)
- RRM2 (ribonucleotide reductase regulatory subunit M2)
- HSD17B4 (hydroxysteroid 17-beta dehydrogenase 4)
- MCM3 (minichromosome maintenance complex component 3)
- GINS2 (GINS complex subunit 2)

Link: https://pubchem.ncbi.nlm.nih.gov/compound/104842
